Organism: Homo sapiens
Source: Harmonizome dataset NIBR DRUG-seq U2OS MoA Box Gene Expression Profiles
Set type: drug perturbation
Association: gene-drug perturbation associations by differential expression of gene following drug perturbation
Measurement: gene expression by RNA-seq

Increased expression (3):
GBP2, APRT, EIF3G

Decreased expression (4):
- PSMA1 (proteasome 20S subunit alpha 1)
- TMEM167A (transmembrane protein 167A)
- SRSF10 (serine and arginine rich splicing factor 10)
- CHAC1 (ChaC glutathione specific gamma-glutamylcyclotransferase 1)

Gene set: AB-23-MN29_1uM
Dose=1uM, Disopyramide, Sodium Channel Blocker;Antiarrhythmic agent targeting CHRM1, CHRM2, CHRM3, KCND2, KCND3, SCN5A (Novartis, 3114)
Link: https://pubchem.ncbi.nlm.nih.gov/compound/3114
